Set: CPC006 CORL23 6H-penfluridol-30.0
Species: Homo sapiens
Database: Enrichr library LINCS L1000 Chem Pert
Set type: genes differentially expressed after treatment with a drug or compound
Resource: https://clue.io/

Up-regulated or higher (105):
EPOR ABCD3 HEMK1 DUSP5 PLXDC1 REG1CP COPZ2 SQLE ARHGAP33 HHLA1 NPM1 PHKB PLXNA1 H4C4 PRCP MYCBP CACNG4 C5 IL27RA JPT2 PPCDC UTP14A DSG2 COL19A1 GPR107
PTK2B CCL25 GLP2R RAD50 DTL GYS1 POU5F1P4 HYMAI ADCYAP1 DPM2 SOX11 IL13RA1 EMC7 FAIM BRD3OS ZNF586 ZBTB3 NOTCH1 CCR9 AURKA UBQLN2 DGCR11 ARID5B DYSF TCP10L3
IGFBP1 SRGN ARL6IP1 UTP25 PWP1 ARHGAP35 HOMER2 APOOL UBE2C EN1 HDAC6 SLC29A1 GPR22 CASP6 H2BC4 SMYD3 CD44 C11orf71 CACNG5 GPATCH8 AK2 ADH5 ADCY2 PPP1CA CCDC59
AP2S1 BCLAF1 CDC27 PLSCR2 NPTN EIF1AX CCND2 FOXC2 IGHM CARMIL1 CFH TRIM13 RGS10 OR10H2 SLC22A1 SLC30A10 TAF1A FZD3 ATP1A1 THAP11 GYPA ANKRA2 GABRB3 CSTF2T ASMTL-AS1
GRM5 POP5 LAP3 HNF4G SLC3A2

Down-regulated or lower (30):
DHX29, CASP2, CAD, BID, STX1A, ERAL1, DPF2, COIL, FUT3, COL4A3, ALPK1, HESX1, RADX, KAZN, AGFG2, GPX1, IL12A, IL16, ADAM17, KCNA6, COPB2, STAT5B, HTR3A, TRIM2, ATXN7L1,
ACOT7, IFNA2, CSTF1, CCL18, ACO2
